Organism: Homo sapiens
Source: Harmonizome dataset Tahoe Therapeutics Tahoe 100M Perturbation Atlas
Set type: drug perturbation
Association: gene-drug perturbation associations by differential expression of gene following drug perturbation
Measurement: gene expression by RNA-seq

Increased expression (100):
- FMN1 (formin 1)
- PDIA4 (protein disulfide isomerase family A member 4)
- CDC73 (cell division cycle 73)
- NLGN1 (neuroligin 1)
- TLE4 (TLE family member 4, transcriptional corepressor)
- LOC102724023 (glutamine amidotransferase class 1 domain containing 3B)
- HIVEP3 (HIVEP zinc finger 3)
- KMT2E (lysine methyltransferase 2E (inactive))
- CENPF (centromere protein F)
- KHDRBS3 (KH RNA binding domain containing, signal transduction associated 3)
- PABPC1 (poly(A) binding protein cytoplasmic 1)
- ASPH (aspartate beta-hydroxylase)
- LEF1 (lymphoid enhancer binding factor 1)
- HSP90AA1 (heat shock protein 90 alpha family class A member 1)
- FNDC3B (fibronectin type III domain containing 3B)
- VMP1 (vacuole membrane protein 1)
- TMEM178B (transmembrane protein 178B)
- MDGA2 (MAM domain containing glycosylphosphatidylinositol anchor 2)
- EXOC4 (exocyst complex component 4)
- PFKFB4 (6-phosphofructo-2-kinase/fructose-2,6-biphosphatase 4)
- ZSWIM6 (zinc finger SWIM-type containing 6)
- VCL (vinculin)
- ITPR2 (inositol 1,4,5-trisphosphate receptor type 2)
- NEDD4L (NEDD4 like E3 ubiquitin protein ligase)
- APLP2 (amyloid beta precursor like protein 2)
- SRPK2 (SRSF protein kinase 2)
- MKLN1 (muskelin 1)
- RBM33 (RNA binding motif protein 33)
- RNF145 (ring finger protein 145)
- EPS8 (EGFR pathway substrate 8, signaling adaptor)
- OSBPL10 (oxysterol binding protein like 10)
- COG5 (component of oligomeric golgi complex 5)
- SPRED1 (sprouty related EVH1 domain containing 1)
- SMYD3 (SET and MYND domain containing 3)
- ACTN1 (actinin alpha 1)
- PCDH7 (protocadherin 7)
- SETBP1 (SET binding protein 1)
- SLIT2 (slit guidance ligand 2)
- NFKBIZ (NFKB inhibitor zeta)
- USP53 (ubiquitin specific peptidase 53)
- HSP90AB1 (heat shock protein 90 alpha family class B member 1)
- PDLIM5 (PDZ and LIM domain 5)
- CPED1 (cadherin like and PC-esterase domain containing 1)
- HSP90B1 (heat shock protein 90 beta family member 1)
- GBE1 (1,4-alpha-glucan branching enzyme 1)
- MCTP1 (multiple C2 and transmembrane domain containing 1)
- FOS (Fos proto-oncogene, AP-1 transcription factor subunit)
- DYRK1A (dual specificity tyrosine phosphorylation regulated kinase 1A)
- CYTH3 (cytohesin 3)
- CEMIP2 (cell migration inducing hyaluronidase 2)
- PTPRM (protein tyrosine phosphatase receptor type M)
- MED13L (mediator complex subunit 13L)
- RBPJ (recombination signal binding protein for immunoglobulin kappa J region)
- SSBP2 (single stranded DNA binding protein 2)
- QKI (QKI, KH domain containing RNA binding)
- HELZ (helicase with zinc finger)
- CCNL1 (cyclin L1)
- WDPCP (WD repeat containing planar cell polarity effector)
- MT2A (metallothionein 2A)
- FOSL1 (FOS like 1, AP-1 transcription factor subunit)
- CTNND1 (catenin delta 1)
- SEM1 (SEM1 26S proteasome subunit)
- UBE2H (ubiquitin conjugating enzyme E2 H)
- PLOD2 (procollagen-lysine,2-oxoglutarate 5-dioxygenase 2)
- GLS2 (glutaminase 2)
- ARIH1 (ariadne RBR E3 ubiquitin protein ligase 1)
- IGF2BP2 (insulin like growth factor 2 mRNA binding protein 2)
- PARD3B (par-3 family cell polarity regulator beta)
- AMOTL1 (angiomotin like 1)
- MT1X (metallothionein 1X)
- VPS13B (vacuolar protein sorting 13 homolog B)
- MSN (moesin)
- PDE4D (phosphodiesterase 4D)
- NOTCH2 (notch receptor 2)
- RYBP (RING1 and YY1 binding protein)
- COPA (coat protein complex I subunit alpha)
- BSG (basigin (Ok blood group))
- PHIP (PHIP subunit of CUL4-Ring ligase complex)
- NAALADL2 (N-acetylated alpha-linked acidic dipeptidase like 2)
- ZFP36 (ZFP36 zinc finger CCCH-type)
- TNIK (TRAF2 and NCK interacting kinase)
- EFCAB13 (EF-hand calcium binding domain 13)
- AHR (aryl hydrocarbon receptor)
- ASCC3 (activating signal cointegrator 1 complex subunit 3)
- STK24 (serine/threonine kinase 24)
- OPHN1 (oligophrenin 1)
- DPYD (dihydropyrimidine dehydrogenase)
- PEAK1 (pseudopodium enriched atypical kinase 1)
- TBC1D5 (TBC1 domain family member 5)
- PTPRG (protein tyrosine phosphatase receptor type G)
- FAM3C (FAM3 metabolism regulating signaling molecule C)
- ZNF292 (zinc finger protein 292)
- SCLT1 (sodium channel and clathrin linker 1)
- ARID2 (AT-rich interaction domain 2)
- TOP1 (DNA topoisomerase I)
- NUP58 (nucleoporin 58)
- P4HB (prolyl 4-hydroxylase subunit beta)
- KDM4C (lysine demethylase 4C)
- LRBA (LPS responsive beige-like anchor protein)
- MPP2 (MAGUK p55 scaffold protein 2)

Decreased expression (100):
- GAPDH (glyceraldehyde-3-phosphate dehydrogenase)
- FN1 (fibronectin 1)
- VIM (vimentin)
- SCD (stearoyl-CoA desaturase)
- VGF (VGF nerve growth factor inducible)
- IGFBP5 (insulin like growth factor binding protein 5)
- SERPINE2 (serpin family E member 2)
- PTTG1IP (PTTG1 interacting protein)
- ACTG1 (actin gamma 1)
- ENO1 (enolase 1)
- HLA-B (major histocompatibility complex, class I, B)
- TNFRSF19 (TNF receptor superfamily member 19)
- TPT1 (tumor protein, translationally-controlled 1)
- PGK1 (phosphoglycerate kinase 1)
- PTMA (prothymosin alpha)
- RPL37A (ribosomal protein L37a)
- GDF15 (growth differentiation factor 15)
- TIMP3 (TIMP metallopeptidase inhibitor 3)
- ITPR1 (inositol 1,4,5-trisphosphate receptor type 1)
- PRKRIP1 (PRKR interacting protein 1)
- KIRREL1 (kirre like nephrin family adhesion molecule 1)
- HSPA5 (heat shock protein family A (Hsp70) member 5)
- BACE2 (beta-secretase 2)
- S100A6 (S100 calcium binding protein A6)
- AKAP12 (A-kinase anchoring protein 12)
- SCFD2 (sec1 family domain containing 2)
- CALU (calumenin)
- PLIN2 (perilipin 2)
- RPS3 (ribosomal protein S3)
- SLC25A36 (solute carrier family 25 member 36)
- NAV2 (neuron navigator 2)
- SDC2 (syndecan 2)
- SLC5A3 (solute carrier family 5 member 3)
- OXR1 (oxidation resistance 1)
- RPLP1 (ribosomal protein lateral stalk subunit P1)
- TANC2 (tetratricopeptide repeat, ankyrin repeat and coiled-coil containing 2)
- ESYT2 (extended synaptotagmin 2)
- ERO1A (endoplasmic reticulum oxidoreductase 1 alpha)
- RPS8 (ribosomal protein S8)
- CHSY1 (chondroitin sulfate synthase 1)
- FRMD4A (FERM domain containing 4A)
- HLA-A (major histocompatibility complex, class I, A)
- DYNC1H1 (dynein cytoplasmic 1 heavy chain 1)
- CD44 (CD44 molecule (IN blood group))
- ITGB3 (integrin subunit beta 3)
- TM4SF1 (transmembrane 4 L six family member 1)
- TBC1D22A (TBC1 domain family member 22A)
- NDRG1 (N-myc downstream regulated 1)
- COL19A1 (collagen type XIX alpha 1 chain)
- RPS6 (ribosomal protein S6)
- MMP14 (matrix metallopeptidase 14)
- PJA2 (praja ring finger ubiquitin ligase 2)
- ARHGAP5 (Rho GTPase activating protein 5)
- IER3 (immediate early response 3)
- RPS27A (ribosomal protein S27a)
- TMEM123 (transmembrane protein 123)
- SAMD4A (sterile alpha motif domain containing 4A)
- TMSB10 (thymosin beta 10)
- CTSD (cathepsin D)
- HIF1A (hypoxia inducible factor 1 subunit alpha)
- ARPC2 (actin related protein 2/3 complex subunit 2)
- ZMYND8 (zinc finger MYND-type containing 8)
- RPL35A (ribosomal protein L35a)
- ITGA3 (integrin subunit alpha 3)
- RPLP2 (ribosomal protein lateral stalk subunit P2)
- NPC1 (NPC intracellular cholesterol transporter 1)
- GOLGA4 (golgin A4)
- BAIAP2L1 (BAR/IMD domain containing adaptor protein 2 like 1)
- TNNC1 (troponin C1, slow skeletal and cardiac type)
- CD63 (CD63 molecule)
- YWHAG (tyrosine 3-monooxygenase/tryptophan 5-monooxygenase activation protein gamma)
- PARVB (parvin beta)
- RPS29 (ribosomal protein S29)
- BMPR2 (bone morphogenetic protein receptor type 2)
- SNTB1 (syntrophin beta 1)
- OGA (O-GlcNAcase)
- RPS12 (ribosomal protein S12)
- CANX (calnexin)
- PDE10A (phosphodiesterase 10A)
- CLMN (calmin)
- HLA-E (major histocompatibility complex, class I, E)
- RPL26 (ribosomal protein L26)
- UBE3C (ubiquitin protein ligase E3C)
- KPNB1 (karyopherin subunit beta 1)
- GSN (gelsolin)
- RRBP1 (ribosome binding protein 1)
- CAVIN1 (caveolae associated protein 1)
- CCND1 (cyclin D1)
- HILPDA (hypoxia inducible lipid droplet associated)
- PLOD3 (procollagen-lysine,2-oxoglutarate 5-dioxygenase 3)
- GNAQ (G protein subunit alpha q)
- TMEM158 (transmembrane protein 158)
- LPP (LIM domain containing preferred translocation partner in lipoma)
- NRCAM (neuronal cell adhesion molecule)
- IRF2BP2 (interferon regulatory factor 2 binding protein 2)
- RUNX1 (RUNX family transcription factor 1)
- SMURF1 (SMAD specific E3 ubiquitin protein ligase 1)
- JMJD1C (jumonji domain containing 1C)
- FTL (ferritin light chain)
- ADAM19 (ADAM metallopeptidase domain 19)

Gene list: APTO-253_C32
APTO-253 perturbation in C32 cell line (Tahoe Therapeutics)
